# CPC006 A549 6H-pf3845-10.0

Organism: Homo sapiens
Source: Enrichr library LINCS L1000 Chem Pert
Set type: genes differentially expressed after treatment with a drug or compound
Resource: https://clue.io/

Up-regulated or higher (50):
- ABCB6 (ATP binding cassette subfamily B member 6 (LAN blood group))
- ABI2 (abl interactor 2)
- ADH5 (alcohol dehydrogenase 5 (class III), chi polypeptide)
- AKT3 (AKT serine/threonine kinase 3)
- ALMS1 (ALMS1 centrosome and basal body associated protein)
- ASRGL1 (asparaginase and isoaspartyl peptidase 1)
- BCKDK (branched chain keto acid dehydrogenase kinase)
- C2CD5 (C2 calcium dependent domain containing 5)
- C5 (complement C5)
- CAPRIN1 (cell cycle associated protein 1)
- CBLL1 (Cbl proto-oncogene like 1)
- CCKAR (cholecystokinin A receptor)
- CCL25 (C-C motif chemokine ligand 25)
- CDH3 (cadherin 3)
- CDV3 (CDV3 homolog)
- COL1A1 (collagen type I alpha 1 chain)
- COL8A2 (collagen type VIII alpha 2 chain)
- CPD (carboxypeptidase D)
- CRBN (cereblon)
- CYP2W1 (cytochrome P450 family 2 subfamily W member 1)
- DBP (D-box binding PAR bZIP transcription factor)
- DRD2 (dopamine receptor D2)
- EPS15 (epidermal growth factor receptor pathway substrate 15)
- FBXL12 (F-box and leucine rich repeat protein 12)
- FBXO11 (F-box protein 11)
- FBXO9 (F-box protein 9)
- FGA (fibrinogen alpha chain)
- GRID2 (glutamate ionotropic receptor delta type subunit 2)
- GULP1 (GULP PTB domain containing engulfment adaptor 1)
- IGHM (immunoglobulin heavy constant mu)
- INF2 (inverted formin 2)
- ITGA8 (integrin subunit alpha 8)
- JUN (Jun proto-oncogene, AP-1 transcription factor subunit)
- L1CAM (L1 cell adhesion molecule)
- MAIP1 (matrix AAA peptidase interacting protein 1)
- MIA2 (MIA SH3 domain ER export factor 2)
- MNAT1 (MNAT1 component of CDK activating kinase)
- NFIB (nuclear factor I B)
- NFIL3 (nuclear factor, interleukin 3 regulated)
- NPRL3 (NPR3 like, GATOR1 complex subunit)
- NPY4R (neuropeptide Y receptor Y4)
- NRSN2 (neurensin 2)
- NRTN (neurturin)
- PAX4 (paired box 4)
- PLCE1 (phospholipase C epsilon 1)
- SLC5A6 (solute carrier family 5 member 6)
- SNCA (synuclein alpha)
- THAP11 (THAP domain containing 11)
- TMEM132A (transmembrane protein 132A)
- TRIM13 (tripartite motif containing 13)

Down-regulated or lower (16):
- SERPINA6 (serpin family A member 6)
- WDR83OS (WD repeat domain 83 opposite strand)
- LEPR (leptin receptor)
- FBXW4P1 (F-box and WD repeat domain containing 4 pseudogene 1)
- KCNS3 (potassium voltage-gated channel modifier subfamily S member 3)
- DNPH1 (2'-deoxynucleoside 5'-phosphate N-hydrolase 1)
- TNFRSF21 (TNF receptor superfamily member 21)
- C2CD2 (C2 calcium dependent domain containing 2)
- KIF14 (kinesin family member 14)
- DRAM1 (DNA damage regulated autophagy modulator 1)
- PCLAF (PCNA clamp associated factor)
- PVALB (parvalbumin)
- DPY19L2P2 (DPY19L2 pseudogene 2)
- CASP6 (caspase 6)
- SLC25A46 (solute carrier family 25 member 46)
- KNOP1 (lysine rich nucleolar protein 1)
